Organism: Homo sapiens
Source: Enrichr library LINCS L1000 Chem Pert
Set type: genes differentially expressed after treatment with a drug or compound
Resource: https://clue.io/

Up-regulated or higher (58):
LSM5, RGS2, SEC61G, ID4, AMT, DDX17, RNASE6, KCTD12, NT5E, S100A2, FN1, AKAP12, CD36, SKIC3, LEPR, IGFBP7, LGALS2, ALDH1A1, FECH, TFPI2, GTPBP8, FLRT2, EIF5A, AMMECR1, ADGRL2,
HGD, LYZ, ALDH1A3, GRB14, SLC4A4, NMU, SRPX, CYBB, STEAP1, SERPINE2, PLBD1, DPP4, PLS3, MPP1, EPCAM, FOLR1, HMGA2, ME1, CASP1, GPX2, PLA2G2A, CCND2, TUSC3, TSPAN8, THSD7A,
SOX17, RUBCNL, UCHL1, EXOSC4, CFI, FCN1, INHBA, HLA-DQA1

Down-regulated or lower (47):
- BAMBI (BMP and activin membrane bound inhibitor)
- PMP22 (peripheral myelin protein 22)
- IER2 (immediate early response 2)
- PODXL (podocalyxin like)
- NUP62 (nucleoporin 62)
- MAPT (microtubule associated protein tau)
- MAPK6 (mitogen-activated protein kinase 6)
- CXCL13 (C-X-C motif chemokine ligand 13)
- TFAP2C (transcription factor AP-2 gamma)
- BCL6 (BCL6 transcription repressor)
- JMJD6 (jumonji domain containing 6, arginine demethylase and lysine hydroxylase)
- TOB1 (transducer of ERBB2, 1)
- CXCL14 (C-X-C motif chemokine ligand 14)
- BAZ1A (bromodomain adjacent to zinc finger domain 1A)
- GATA3 (GATA binding protein 3)
- CCNE2 (cyclin E2)
- CDC25A (cell division cycle 25A)
- FABP5 (fatty acid binding protein 5)
- ZFP36 (ZFP36 zinc finger CCCH-type)
- IER3 (immediate early response 3)
- RBM34 (RNA binding motif protein 34)
- CLU (clusterin)
- FZD7 (frizzled class receptor 7)
- ACTN4 (actinin alpha 4)
- RHOB (ras homolog family member B)
- NFIL3 (nuclear factor, interleukin 3 regulated)
- CCNF (cyclin F)
- NRN1 (neuritin 1)
- IER5 (immediate early response 5)
- DNAJB1 (DnaJ heat shock protein family (Hsp40) member B1)
- NFKBIA (NFKB inhibitor alpha)
- ZFP36L2 (ZFP36 like 2 zinc finger CCCH-type)
- JADE2 (jade family PHD finger 2)
- TIPARP (TCDD inducible poly(ADP-ribose) polymerase)
- RPP38 (ribonuclease P/MRP subunit p38)
- ARID4B (AT-rich interaction domain 4B)
- NTRK2 (neurotrophic receptor tyrosine kinase 2)
- DDIT4 (DNA damage inducible transcript 4)
- CEBPA (CCAAT enhancer binding protein alpha)
- SOX4 (SRY-box transcription factor 4)
- ADM (adrenomedullin)
- CITED2 (Cbp/p300 interacting transactivator with ED-rich tail 2)
- CHGB (chromogranin B)
- LTF (lactotransferrin)
- DUSP4 (dual specificity phosphatase 4)
- GNAS (GNAS complex locus)
- RFTN1 (raftlin, lipid raft linker 1)

Gene list: LJP006 MCF7 3H-BMS-387032-0.37
